Organism: Homo sapiens
Source: Harmonizome dataset LINCS L1000 CMAP Chemical Perturbation Consensus Signatures
Set type: small molecule perturbation
Association: gene-small molecule associations by differential expression of gene following small molecule perturbation
Measurement: gene expression by L1000 assay

Increased expression (181):
AGL, VPS13B, MEX3C, ELOC, CHST7, ZNF706, KPNA4, RC3H2, UBXN2B, IPO5, PGF, FXN, EHBP1, FMNL1, ZNF395, SPIN1, TSC22D2, FBXW2, ROBO4, VPS13A, BCAT1, UBR5, TMEM260, CEP43, STAT1,
CCNG1, PRDX2, SPARC, CNIH3, CCND2, SLC25A32, SUCLG2, POLR2K, TARS1, RAP1A, N4BP3, RPL26, AGPAT5, GPR135, TAF2, FUBP3, NR1D2, ATF7, MLLT11, CDK18, SNRPB2, ADGRL2, HNRNPK, EEF1E1, C1QBP,
PSMD5, CHD1, SLITRK5, HIF1A, TJP2, RAP2A, TM9SF4, PCDHB11, KRAS, MED13, SNRPE, ALDH7A1, DYSF, GRPEL1, FAM168A, UNC45A, ACYP1, TOMM20, NDUFS1, ALAD, ANXA3, MCF2, NTAQ1, CHST11, URB2,
KCMF1, DHX15, VDAC1, UBE2N, MINDY3, MED13L, MYL12B, VWA8, MRPL33, DRG2, DARS1, PACS1, CRYGD, WDR1, ACTB, AZIN1, AURKC, UCHL3, EFR3A, ZMYM2, SYNJ2, RABGAP1, RBM19, KLHL4, CHRM3,
HK2, CDYL, IARS2, EIF2B2, SMYD2, WDR43, FAIM, DSCC1, EFNB2, SFPQ, HBE1, RAB5A, LSP1, UTP20, BRPF1, PNO1, SDHD, CSDC2, EBF2, UCP3, SLIRP, SPRY2, EGR1, CTBP1, ZBTB32,
PSTPIP1, LRRC75B, RB1, PRMT1, URM1, BOK, MYH15, GALNT6, C10orf95, GOLPH3, TSPAN6, CLINT1, PRMT2IP, HPRT1, AGPS, TNFRSF10C, PFDN1, LILRA3, CYC1, NXPE3, TAC3, HEYL, HTR1F, MCC, CREB3L1,
RAB2A, RAB35, PRB1, SEH1L, LDB2, TFB2M, PRDM14, ART4, DUSP7, NYX, NDST1, IL21R, TMED2, PROSER1, SLC17A9, TSPAN12, NID1, DCBLD2, NHLH2, SLC22A8, PFDN4, JRKL, SNRNP27, MSC, TIMCC,
SLC25A46, PIN1P1, SLC6A15, CHSY1, PRKCH, CHAT

Decreased expression (212):
IKBKB, ARNT2, SNX13, FAT1, PTPRF, FRK, GGA2, NALF2, ALOX5, SLC6A16, GK3, ELMO3, POM121L9P, ADAT1, PEX11A, KIF5C, LRRC49, TXNRD3, MMP20, PRR13, ZDHHC4, LCMT1, ARHGAP45, UGT8, KRTAP2-4,
DNMT1, USP47, EFNA4, CNTN5, COASY, CEMIP, HLA-DRB6, UBQLN2, MARCO, BANP, STX4, RNASE1, SFMBT1, MDK, CTC1, ABCA3, NARF, EIF2AK2, DCLK2, RNASEL, PYHIN1, QSOX1, GLCE, TSN, FAM66D,
LUC7L, SEMA3E, HGSNAT, C4BPA, MGST2, TRIM27, KIAA0319, ZC2HC1C, SECTM1, TTC12, LYZ, MFAP3L, PIK3R3, ADPGK, FGF2, CRB1, KPNA6, ZBTB24, DUS2, ZNF280B, OR7A17, PSMD1, SLC20A2, FOXA1, IFNA14,
LGALS9, HAUS5, CA1, IFT70A, ZBED5, IQCH, CRYM, CALCOCO2, LMF1, F12, TRIP11, WRNIP1, DNAL4, CBY1, MARCHF1, FMO5, SAMM50, SYT13, PRAME, CIAO3, ZNF3, POGLUT1, DCT, HLA-DMA, SLC24A1,
MAGI2, SEC24B, E4F1, TOR3A, PATJ, AZGP1, PPP1R9A, IFNA10, MPL, GAGE1, TCIRG1, TAX1BP1, NSF, EIF2B5, LRRC36, ZNF767P, FN3KRP, RFWD3, SELENBP1, ACO1, PBX1, SYBU, TRIM2, PRSS16, TRANK1,
CD209, MANBA, KRT15, ADAMTS6, ULBP1, ITIH3, VPS33B, OFD1, PIR, ASB4, ZNF287, MS4A5, ABCA7, SGK2, RAE1, KIF13A, TERF2, SLC25A20, HGD, TAS2R3, ADGRG6, FUT2, RHPN1-AS1, SCGB1A1, SIDT1,
CD44, GOLGB1, SIGLEC6, RUBCN, MOCOS, GPD2, PAFAH2, PRR15L, CSN1S1, STOML1, DDX24, TMEM51, ALG6, TPP1, PLEKHA1, EFS, LGR5, SORCS3, ZBBX, PDZRN3, GPR17, TYROBP, FNBP1L, GRIA2, TSGA10,
HEXA, ZNF205-AS1, FAM114A1, AARSD1, TTC39A, CAND2, CLEC10A, DSP, FAM184A, MAN2B1, SLC30A4, TBX3, ARFGAP2, IRAK4, RUFY1, PDXDC1, RNFT2, ZNF671, ATP6V0E1, SIRT6, ZSCAN31, IL1R1, GNAZ, APOH, CAMSAP2,
GABRB1, KRT84, EGF, RETREG1, KCNA4, GAS6, C1QB, ERCC3, SNX29, NDUFAF3, NAA11, SLCO1B3

Gene list: BRD-K65432867
